# Methyl aminolevulinate (hydrochloride)_LOX-IMVI

Organism: Homo sapiens
Source: Harmonizome dataset Tahoe Therapeutics Tahoe 100M Perturbation Atlas
Set type: drug perturbation
Association: gene-drug perturbation associations by differential expression of gene following drug perturbation
Measurement: gene expression by RNA-seq

Methyl aminolevulinate (hydrochloride) perturbation in LOX-IMVI cell line (Tahoe Therapeutics)

Increased expression (100):
- AKAP12 (A-kinase anchoring protein 12)
- VIM (vimentin)
- TMSB10 (thymosin beta 10)
- DTNA (dystrobrevin alpha)
- PABPC1 (poly(A) binding protein cytoplasmic 1)
- LSAMP (limbic system associated membrane protein)
- RPS6 (ribosomal protein S6)
- PTMA (prothymosin alpha)
- MT2A (metallothionein 2A)
- RPL35A (ribosomal protein L35a)
- MMP12 (matrix metallopeptidase 12)
- EEF2 (eukaryotic translation elongation factor 2)
- BTG1 (BTG anti-proliferation factor 1)
- RPS19 (ribosomal protein S19)
- FTH1 (ferritin heavy chain 1)
- RPL11 (ribosomal protein L11)
- RPL23 (ribosomal protein L23)
- SRRM2 (serine/arginine repetitive matrix 2)
- RPS3 (ribosomal protein S3)
- RNF145 (ring finger protein 145)
- CALM1 (calmodulin 1)
- RPL26 (ribosomal protein L26)
- RPLP2 (ribosomal protein lateral stalk subunit P2)
- ADAM9 (ADAM metallopeptidase domain 9)
- ANXA2 (annexin A2)
- SIPA1L3 (signal induced proliferation associated 1 like 3)
- TPT1 (tumor protein, translationally-controlled 1)
- FTL (ferritin light chain)
- VEGFA (vascular endothelial growth factor A)
- RPLP1 (ribosomal protein lateral stalk subunit P1)
- UBA6 (ubiquitin like modifier activating enzyme 6)
- ADAMTS6 (ADAM metallopeptidase with thrombospondin type 1 motif 6)
- SETD5 (SET domain containing 5)
- PBX3 (PBX homeobox 3)
- RBPJ (recombination signal binding protein for immunoglobulin kappa J region)
- ERRFI1 (ERBB receptor feedback inhibitor 1)
- EGR1 (early growth response 1)
- RPL36 (ribosomal protein L36)
- RPL12 (ribosomal protein L12)
- RPS17 (ribosomal protein S17)
- HAS2 (hyaluronan synthase 2)
- RPL31 (ribosomal protein L31)
- FN1 (fibronectin 1)
- PHACTR1 (phosphatase and actin regulator 1)
- SLC8A1 (solute carrier family 8 member A1)
- RPS13 (ribosomal protein S13)
- EIF1 (eukaryotic translation initiation factor 1)
- RACK1 (receptor for activated C kinase 1)
- PPP1R15A (protein phosphatase 1 regulatory subunit 15A)
- SMURF2 (SMAD specific E3 ubiquitin protein ligase 2)
- MYO10 (myosin X)
- RPL37A (ribosomal protein L37a)
- APBB2 (amyloid beta precursor protein binding family B member 2)
- RPL7A (ribosomal protein L7a)
- RPS29 (ribosomal protein S29)
- P4HB (prolyl 4-hydroxylase subunit beta)
- NUP58 (nucleoporin 58)
- ENO2 (enolase 2)
- IGFBP3 (insulin like growth factor binding protein 3)
- PPFIA1 (PPFI scaffold protein A1)
- EIF4B (eukaryotic translation initiation factor 4B)
- RAB7A (RAB7A, member RAS oncogene family)
- RPL10A (ribosomal protein L10a)
- JUN (Jun proto-oncogene, AP-1 transcription factor subunit)
- MAPKAP1 (MAPK associated protein 1)
- IGF2BP2 (insulin like growth factor 2 mRNA binding protein 2)
- B2M (beta-2-microglobulin)
- RPL34 (ribosomal protein L34)
- YES1 (YES proto-oncogene 1, Src family tyrosine kinase)
- OGT (O-linked N-acetylglucosamine (GlcNAc) transferase)
- RPS25 (ribosomal protein S25)
- GNPDA1 (glucosamine-6-phosphate deaminase 1)
- LRRFIP1 (LRR binding FLII interacting protein 1)
- LOC112694756 (uncharaterized LOC112694756)
- RPS23 (ribosomal protein S23)
- RHOA (ras homolog family member A)
- FGFR1 (fibroblast growth factor receptor 1)
- HDAC9 (histone deacetylase 9)
- HILPDA (hypoxia inducible lipid droplet associated)
- MYL6 (myosin light chain 6)
- PRRC2C (proline rich coiled-coil 2C)
- LGALS1 (galectin 1)
- RPS14 (ribosomal protein S14)
- RPL35 (ribosomal protein L35)
- ENKUR (enkurin, TRPC channel interacting protein)
- CD47 (CD47 molecule)
- FMNL2 (formin like 2)
- TRIO (trio Rho guanine nucleotide exchange factor)
- RERE (arginine-glutamic acid dipeptide repeats)
- UBR5 (ubiquitin protein ligase E3 component n-recognin 5)
- CXCL8 (C-X-C motif chemokine ligand 8)
- COX4I1 (cytochrome c oxidase subunit 4I1)
- RPL36A (ribosomal protein L36a)
- SPRED2 (sprouty related EVH1 domain containing 2)
- ADAMTS1 (ADAM metallopeptidase with thrombospondin type 1 motif 1)
- NAV3 (neuron navigator 3)
- QKI (QKI, KH domain containing RNA binding)
- CALD1 (caldesmon 1)
- ADAM19 (ADAM metallopeptidase domain 19)
- PRKCE (protein kinase C epsilon)

Decreased expression (100):
ASPH RPS2 HSP90AA1 DPYD HNRNPA2B1 EIF4G2 PLOD2 TXNRD1 GPC6 HSP90AB1 LDHA HSP90B1 ACTR2 HSPA8 ALCAM TMPRSS15 NPM1 SLC2A3 ANO6 HSPA5 PKM IMMP2L AHNAK EFNA5 ERO1A
STAT1 PDE4D SIPA1L1 PLEKHA5 VPS13B RBM39 YWHAZ FNDC3B TRPS1 MAP4K4 NDRG1 GLS2 MBNL1 ACTG1 SMAD3 USP34 CSNK1A1 NUFIP2 PEG10 PTPRG DYNC1H1 RIGI NAMPT RBMS1 ZSWIM6
ARL15 TEAD1 NCKAP1 EXOC6B EEF1A1 PAX3 IPO7 HMGA1 MBD5 GAPDH KLF12 RPL4 BDNF BRIP1 ZBTB20 DDAH1 BBX NBEA LINGO2 PGK1 EIF4G3 TNPO1 SMYD3 RPL38 LIMS1
PLCB1 TLE4 MYOF EIF4A2 PPP1CC ITSN1 NALF1 GOLT1B HNRNPK CCDC91 MCTP1 SPIDR PRKG1 NFKBIZ NLGN1 MAP1B TBC1D5 ASCC3 TGFBR2 PHF3 ANTXR2 NRIP1 RFX3 IL6ST PCBP2
